Gene list: LJP005 SKBR3 3H-radicicol-3.33
Species: Homo sapiens
Database: Enrichr library LINCS L1000 Chem Pert
Set type: genes differentially expressed after treatment with a drug or compound
Resource: https://clue.io/

Up-regulated or higher (67):
- HSPA5 (heat shock protein family A (Hsp70) member 5)
- MTUS1 (microtubule associated scaffold protein 1)
- ABHD4 (abhydrolase domain containing 4, N-acyl phospholipase B)
- PSAP (prosaposin)
- MT1M (metallothionein 1M)
- YARS1 (tyrosyl-tRNA synthetase 1)
- CHAC1 (ChaC glutathione specific gamma-glutamylcyclotransferase 1)
- G0S2 (G0/G1 switch 2)
- HERPUD1 (homocysteine inducible ER protein with ubiquitin like domain 1)
- ICAM2 (intercellular adhesion molecule 2)
- PPBP (pro-platelet basic protein)
- ATF3 (activating transcription factor 3)
- HSPA13 (heat shock protein family A (Hsp70) member 13)
- MAFB (MAF bZIP transcription factor B)
- SLC7A11 (solute carrier family 7 member 11)
- LAMA3 (laminin subunit alpha 3)
- DDIT3 (DNA damage inducible transcript 3)
- BAG3 (BAG cochaperone 3)
- THBD (thrombomodulin)
- GCLM (glutamate-cysteine ligase modifier subunit)
- MT1E (metallothionein 1E)
- PFKFB3 (6-phosphofructo-2-kinase/fructose-2,6-biphosphatase 3)
- PLIN2 (perilipin 2)
- PHGDH (phosphoglycerate dehydrogenase)
- IGFBP4 (insulin like growth factor binding protein 4)
- FKBP11 (FKBP prolyl isomerase 11)
- NAMPT (nicotinamide phosphoribosyltransferase)
- HSPH1 (heat shock protein family H (Hsp110) member 1)
- ADM (adrenomedullin)
- CD163 (CD163 molecule)
- PTX3 (pentraxin 3)
- PMAIP1 (phorbol-12-myristate-13-acetate-induced protein 1)
- BNIP3L (BCL2 interacting protein 3 like)
- IFI27 (interferon alpha inducible protein 27)
- ZBTB38 (zinc finger and BTB domain containing 38)
- HSPA2 (heat shock protein family A (Hsp70) member 2)
- KDM3A (lysine demethylase 3A)
- MT1F (metallothionein 1F)
- TREM1 (triggering receptor expressed on myeloid cells 1)
- DDIT4 (DNA damage inducible transcript 4)
- PTP4A1 (protein tyrosine phosphatase 4A1)
- STC2 (stanniocalcin 2)
- IMPA2 (inositol monophosphatase 2)
- PCDH9 (protocadherin 9)
- IER5 (immediate early response 5)
- POLG2 (DNA polymerase gamma 2, accessory subunit)
- BCL6 (BCL6 transcription repressor)
- CHI3L2 (chitinase 3 like 2)
- CTH (cystathionine gamma-lyase)
- SERPINH1 (serpin family H member 1)
- DNAJB4 (DnaJ heat shock protein family (Hsp40) member B4)
- ME1 (malic enzyme 1)
- HSPA6 (heat shock protein family A (Hsp70) member 6)
- RHOB (ras homolog family member B)
- HCAR3 (hydroxycarboxylic acid receptor 3)
- WIPI1 (WD repeat domain, phosphoinositide interacting 1)
- HBB (hemoglobin subunit beta)
- DNAJB1 (DnaJ heat shock protein family (Hsp40) member B1)
- SLC7A7 (solute carrier family 7 member 7)
- HMOX1 (heme oxygenase 1)
- C5AR1 (complement C5a receptor 1)
- FTH1 (ferritin heavy chain 1)
- HSPA1A (heat shock protein family A (Hsp70) member 1A)
- JUN (Jun proto-oncogene, AP-1 transcription factor subunit)
- DNAJB2 (DnaJ heat shock protein family (Hsp40) member B2)
- HSPB1 (heat shock protein family B (small) member 1)
- CLGN (calmegin)

Down-regulated or lower (53):
ACTG2 ADIRF C3 CAMK2N1 CAPN1 CASP2 CCL2 CCN3 CCND2 CD24 CHGB CNN1 CPE CTPS1 CXCL10 CXCL13 DHRS2 EIF2S3 FILIP1L FOXG1 FRZB FZD7 GALNT7 GNAS GOLGA8A
GOLGA8B GUCY1A1 HES1 ID1 ID2 IER3 IGFBP6 JAG1 KCNMA1 KRT18 LIMA1 LYZ NFKBIA NRN1 PCP4 PEG10 PLN RCAN2 S100A9 SCG2 SELENOP SEMA3C SH3BGRL SINHCAF SNAP25
TFF1 VSNL1 ZFP36L2
